Gene list: Lapatinib ditosylate_SK-MEL-2
Species: Homo sapiens
Database: Harmonizome dataset Tahoe Therapeutics Tahoe 100M Perturbation Atlas
Description: Lapatinib ditosylate perturbation in SK-MEL-2 cell line (Tahoe Therapeutics)
Set type: drug perturbation
Association: gene-drug perturbation associations by differential expression of gene following drug perturbation
Measurement: gene expression by RNA-seq

Increased expression (100):
SERPINA3, FMN1, ANGPTL4, NRG3, ENO1, ICAM1, RPS3, GBE1, IGFBP3, IFI6, SQSTM1, HLA-B, FLNA, PFKFB4, HDAC9, RNF213, FRMD4A, SIPA1L1, RPS12, SEPTIN9, CTSB, FNDC3B, DST, GALNT2, BACE2,
SPTBN1, RUNX1, PITPNC1, AGAP1, ZBTB20, NLGN1, HIVEP2, SVIL, TM4SF1, MT2A, EEF2, NAV2, PHLDA1, IGF1R, TPM3, ABTB2, HSP90AA1, ZMIZ1, MDGA2, HSPA8, APOD, IFI44L, CD59, PLEC, HDAC4,
NDRG1, KDM4C, FOXP1, RPS13, ATXN1, GOLGB1, RPS8, MELTF, SP100, GRID2, STK10, HNRNPA2B1, ASPH, SMAD3, IFIT3, RPS27A, LPP, MYH9, RPL37A, NRP2, EHBP1, PTPRG, FHIT, HLA-A, PARP14,
ACTN4, ADAR, NOTCH2, CCND1, RALY, HNRNPA1, MCL1, ANKRD1, LINGO2, MACF1, NAV1, MAGI2, TENM3, POTEF, RPL23, PLOD2, KLF6, PMP22, FLNB, B2M, ABL2, EIF2AK2, BPTF, HMG20B, NAALADL2

Decreased expression (100):
- HSPA5 (heat shock protein family A (Hsp70) member 5)
- FN1 (fibronectin 1)
- HSP90B1 (heat shock protein 90 beta family member 1)
- GARS1 (glycyl-tRNA synthetase 1)
- GOLGA4 (golgin A4)
- SERPINE2 (serpin family E member 2)
- PTMA (prothymosin alpha)
- SPAG9 (sperm associated antigen 9)
- SETD5 (SET domain containing 5)
- FTL (ferritin light chain)
- NAMPT (nicotinamide phosphoribosyltransferase)
- VIM (vimentin)
- CLINT1 (clathrin interactor 1)
- NPM1 (nucleophosmin 1)
- QKI (QKI, KH domain containing RNA binding)
- CHD1 (chromodomain helicase DNA binding protein 1)
- TRIM33 (tripartite motif containing 33)
- LCORL (ligand dependent nuclear receptor corepressor like)
- ANKRD28 (ankyrin repeat domain 28)
- SLC25A36 (solute carrier family 25 member 36)
- ZFAND3 (zinc finger AN1-type containing 3)
- MORF4L2 (mortality factor 4 like 2)
- RBPJ (recombination signal binding protein for immunoglobulin kappa J region)
- TSC22D2 (TSC22 domain family member 2)
- TAX1BP1 (Tax1 binding protein 1)
- ARL6IP1 (ARL6 interacting reticulophagy regulator 1)
- CANX (calnexin)
- TFG (trafficking from ER to golgi regulator)
- USP3 (ubiquitin specific peptidase 3)
- ERO1A (endoplasmic reticulum oxidoreductase 1 alpha)
- TENM1 (teneurin transmembrane protein 1)
- HELZ (helicase with zinc finger)
- BIRC6 (baculoviral IAP repeat containing 6)
- ANLN (anillin, actin binding protein)
- CENPF (centromere protein F)
- WAC (WW domain containing adaptor with coiled-coil)
- TKT (transketolase)
- ZFAND6 (zinc finger AN1-type containing 6)
- MATR3 (matrin 3)
- MAP1LC3B (microtubule associated protein 1 light chain 3 beta)
- TRA2A (transformer 2 alpha homolog)
- OLA1 (Obg like ATPase 1)
- ADAM17 (ADAM metallopeptidase domain 17)
- EIF1 (eukaryotic translation initiation factor 1)
- CXCL8 (C-X-C motif chemokine ligand 8)
- SREBF2 (sterol regulatory element binding transcription factor 2)
- RNF145 (ring finger protein 145)
- UBA6 (ubiquitin like modifier activating enzyme 6)
- PTPN12 (protein tyrosine phosphatase non-receptor type 12)
- NF1 (neurofibromin 1)
- CSDE1 (cold shock domain containing E1)
- KAZN (kazrin, periplakin interacting protein)
- ZNF292 (zinc finger protein 292)
- IARS1 (isoleucyl-tRNA synthetase 1)
- ZMYM2 (zinc finger MYM-type containing 2)
- AKT3 (AKT serine/threonine kinase 3)
- YWHAZ (tyrosine 3-monooxygenase/tryptophan 5-monooxygenase activation protein zeta)
- SBF2 (SET binding factor 2)
- UBE2E2 (ubiquitin conjugating enzyme E2 E2)
- FYN (FYN proto-oncogene, Src family tyrosine kinase)
- KMT2E (lysine methyltransferase 2E (inactive))
- PUM2 (pumilio RNA binding family member 2)
- PTBP2 (polypyrimidine tract binding protein 2)
- RLF (RLF zinc finger)
- EIF3E (eukaryotic translation initiation factor 3 subunit E)
- NPEPPS (aminopeptidase puromycin sensitive)
- OGA (O-GlcNAcase)
- BRWD3 (bromodomain and WD repeat domain containing 3)
- THOC2 (THO complex subunit 2)
- ATP2C1 (ATPase secretory pathway Ca2+ transporting 1)
- RAD21 (RAD21 cohesin complex component)
- CAPZA1 (capping actin protein of muscle Z-line subunit alpha 1)
- RPS6KC1 (ribosomal protein S6 kinase C1)
- CDC73 (cell division cycle 73)
- DYRK1A (dual specificity tyrosine phosphorylation regulated kinase 1A)
- MARK3 (microtubule affinity regulating kinase 3)
- NKTR (natural killer cell triggering receptor)
- ZC3H15 (zinc finger CCCH-type containing 15)
- COPA (coat protein complex I subunit alpha)
- WDR45B (WD repeat domain 45B)
- TUBB (tubulin beta class I)
- ABI1 (abl interactor 1)
- KDM3A (lysine demethylase 3A)
- NPR2 (natriuretic peptide receptor 2)
- SPARC (secreted protein acidic and cysteine rich)
- XPO1 (exportin 1)
- DDX17 (DEAD-box helicase 17)
- NUCKS1 (nuclear casein kinase and cyclin dependent kinase substrate 1)
- HCN1 (hyperpolarization activated cyclic nucleotide gated potassium channel 1)
- RBM39 (RNA binding motif protein 39)
- CALM2 (calmodulin 2)
- G3BP1 (G3BP stress granule assembly factor 1)
- OXSR1 (oxidative stress responsive kinase 1)
- EYA1 (EYA transcriptional coactivator and phosphatase 1)
- NOP58 (NOP58 ribonucleoprotein)
- TMEM263 (transmembrane protein 263)
- LSAMP (limbic system associated membrane protein)
- SLC16A1 (solute carrier family 16 member 1)
- NEMF (nuclear export mediator factor)
- INPP4B (inositol polyphosphate-4-phosphatase type II B)
